Fostamatinib (disodium hexahydrate)_NCI-H460
Homo sapiens, Harmonizome dataset Tahoe Therapeutics Tahoe 100M Perturbation Atlas

Fostamatinib (disodium hexahydrate) perturbation in NCI-H460 cell line (Tahoe Therapeutics)

Set type: drug perturbation
Association: gene-drug perturbation associations by differential expression of gene following drug perturbation
Measurement: gene expression by RNA-seq

Increased expression (100):
- NAMPT (nicotinamide phosphoribosyltransferase)
- TRIO (trio Rho guanine nucleotide exchange factor)
- EFNA5 (ephrin A5)
- GBE1 (1,4-alpha-glucan branching enzyme 1)
- FAM13A (family with sequence similarity 13 member A)
- RTN4 (reticulon 4)
- FLNB (filamin B)
- ESYT2 (extended synaptotagmin 2)
- CRIM1 (cysteine rich transmembrane BMP regulator 1)
- ELL2 (elongation factor for RNA polymerase II 2)
- OGA (O-GlcNAcase)
- ZNF292 (zinc finger protein 292)
- NEK7 (NIMA related kinase 7)
- BRWD3 (bromodomain and WD repeat domain containing 3)
- HELZ (helicase with zinc finger)
- GRAMD1B (GRAM domain containing 1B)
- LIMCH1 (LIM and calponin homology domains 1)
- NDRG1 (N-myc downstream regulated 1)
- BTAF1 (B-TFIID TATA-box binding protein associated factor 1)
- KMT2C (lysine methyltransferase 2C)
- MYOF (myoferlin)
- TBXT (T-box transcription factor T)
- TRA2A (transformer 2 alpha homolog)
- STARD4 (StAR related lipid transfer domain containing 4)
- NGLY1 (N-glycanase 1)
- RUNX1 (RUNX family transcription factor 1)
- AGFG1 (ArfGAP with FG repeats 1)
- GPRC5A (G protein-coupled receptor class C group 5 member A)
- POLR2A (RNA polymerase II subunit A)
- DDIT4 (DNA damage inducible transcript 4)
- NUP58 (nucleoporin 58)
- MDM2 (MDM2 proto-oncogene)
- NCKAP1 (NCK associated protein 1)
- UBA6 (ubiquitin like modifier activating enzyme 6)
- P4HB (prolyl 4-hydroxylase subunit beta)
- TAF1D (TATA-box binding protein associated factor, RNA polymerase I subunit D)
- PSME4 (proteasome activator subunit 4)
- KMT2E (lysine methyltransferase 2E (inactive))
- TM4SF1 (transmembrane 4 L six family member 1)
- SUCO (SUN domain containing ossification factor)
- NBAS (NBAS subunit of NRZ tethering complex)
- TNIP1 (TNFAIP3 interacting protein 1)
- WDR43 (WD repeat domain 43)
- USP3 (ubiquitin specific peptidase 3)
- SAMD4A (sterile alpha motif domain containing 4A)
- DDX3Y (DEAD-box helicase 3 Y-linked)
- SERPINB2 (serpin family B member 2)
- EPB41L3 (erythrocyte membrane protein band 4.1 like 3)
- MXI1 (MAX interactor 1, dimerization protein)
- SRP54 (signal recognition particle 54)
- PHIP (PHIP subunit of CUL4-Ring ligase complex)
- SEC24D (SEC24 homolog D, COPII component)
- IGF2BP3 (insulin like growth factor 2 mRNA binding protein 3)
- WDR26 (WD repeat domain 26)
- PPP2R2A (protein phosphatase 2 regulatory subunit Balpha)
- ARRDC3 (arrestin domain containing 3)
- ANKRD36 (ankyrin repeat domain 36)
- H1-4 (H1.4 linker histone, cluster member)
- PUM2 (pumilio RNA binding family member 2)
- EEF1A1 (eukaryotic translation elongation factor 1 alpha 1)
- TSC22D2 (TSC22 domain family member 2)
- MCL1 (MCL1 apoptosis regulator, BCL2 family member)
- TAF15 (TATA-box binding protein associated factor 15)
- TOP2A (DNA topoisomerase II alpha)
- METTL15 (methyltransferase 15, mitochondrial 12S rRNA N4-cytidine)
- GOLGA4 (golgin A4)
- WDFY2 (WD repeat and FYVE domain containing 2)
- AP2B1 (adaptor related protein complex 2 subunit beta 1)
- ATP13A3 (ATPase 13A3)
- AVL9 (AVL9 cell migration associated)
- ANLN (anillin, actin binding protein)
- RNF145 (ring finger protein 145)
- SLC2A3 (solute carrier family 2 member 3)
- ARHGAP29 (Rho GTPase activating protein 29)
- KDM6A (lysine demethylase 6A)
- ZFR (zinc finger RNA binding protein)
- ECT2 (epithelial cell transforming 2)
- RAI1 (retinoic acid induced 1)
- COPA (coat protein complex I subunit alpha)
- BNIP3 (BCL2 interacting protein 3)
- TCERG1 (transcription elongation regulator 1)
- ASPM (assembly factor for spindle microtubules)
- RNF24 (ring finger protein 24)
- KIF14 (kinesin family member 14)
- SPAG9 (sperm associated antigen 9)
- OGT (O-linked N-acetylglucosamine (GlcNAc) transferase)
- POM121 (POM121 transmembrane nucleoporin)
- NDUFV2 (NADH:ubiquinone oxidoreductase core subunit V2)
- WDR45B (WD repeat domain 45B)
- PICALM (phosphatidylinositol binding clathrin assembly protein)
- BIRC2 (baculoviral IAP repeat containing 2)
- ANKRD28 (ankyrin repeat domain 28)
- BDNF (brain derived neurotrophic factor)
- BIRC6 (baculoviral IAP repeat containing 6)
- CTSC (cathepsin C)
- RAB1A (RAB1A, member RAS oncogene family)
- ANXA1 (annexin A1)
- EGLN1 (egl-9 family hypoxia inducible factor 1)
- MSN (moesin)
- KHDC4 (KH domain containing 4, pre-mRNA splicing factor)

Decreased expression (100):
CD55, PDE4D, FN1, VIM, PDE3A, COL5A2, CDH13, NALF1, TMSB10, HSP90B1, PITPNC1, PSD3, RPS6, DPP10, PLCB1, TPT1, RPLP1, PDE10A, P3H2, SMYD3, PTPRM, RPL35A, RPL31, ADAMTS6, PDLIM5,
PRKN, DST, PLEKHA5, LSAMP, RPS8, CYP1B1, CTSL, SOX4, IMMP2L, HSP90AA1, MAML3, FNDC3A, AGAP1, SPOCK1, PTMA, WARS1, RPS24, RPS19, RPL26, AUTS2, SH3KBP1, RPL12, TTC28, ADGRD1, CANX,
HLA-B, DOCK5, BASP1, SLC7A2, MAP7, RPL23, BZW1, RPL37A, DHRSX, GDA, SLC39A8, ADARB2, ENO1, RPS23, LDHA, RPL34, TENM3, RPS27, HSPA5, RPS12, SEMA3A, FTL, RPL36A, RPS14, CUX1,
RPL19, SMAD2, NCKAP5, EXT1, PM20D1, ATRX, TPM4, HSP90AB1, KIAA0825, ANTXR1, RPLP2, HSPD1, ESM1, ERC2, S100A6, PKM, SERPINE2, RPLP0, SLC7A11, CADM2, RAD51B, SLC44A1, RAB31, RPS27A, CHL1
